# CPC002 HA1E 6H-noscapine hydrochloride-10.0

Organism: Homo sapiens
Source: Enrichr library LINCS L1000 Chem Pert
Set type: genes differentially expressed after treatment with a drug or compound
Resource: https://clue.io/

Up-regulated or higher (59):
IGF2BP2 ABCB6 ECHDC1 CCL5 GNL3L KIAA0319L DCUN1D4 CNDP2 PLS3 ABCA1 NQO2 IDUA RFX1 AURKA BCL6 GMFB EID1 PRPF18 NR0B1 CPD INSL3 PLSCR2 RIMS2 PLXNB1 SLC30A10
PRPF4 EHMT1 ANK1 NR0B2 CD320 DTNB NMT1 SLC29A1 FOXM1 SPPL2B PLP1 ATP6V0A1 BCKDHB PLCE1 AHNAK RBKS PPP1R14B SPINK2 PRKX JPT2 ABI2 CEP76 SLC38A6 IMPG1 ITSN1
FERMT2 RFPL2 ULK2 ACHE ATP6V0C GADD45B IDS LARP4 COX7A2

Down-regulated or lower (60):
TANC2 ARL2BP CD7 DEPDC5 CYP2R1 ARHGAP1 CLDN7 ASGR1 KCNF1 DUSP3 DKK3 AKIRIN2-AS1 B9D2 GM2A LILRB3 CEP72 TCF12 RC3H2 RRN3 CDK5RAP3 IDH2 AGXT ZNF132 CYSLTR2 ZNF862
CEP57 BCL2A1 CASK COCH ABAT TRIM38 CASP1 HEBP2 ARHGAP33 ARL6IP4 ATP8A1 NTRK2 XPNPEP2 BCL7A PIN1P1 IGFBP2 HDC IL1R1 AKR1A1 L1CAM ZNF821 GUCY1B1 DYRK1B RADX BBIP1
BMP7 ATP2A3 ECEL1 INHBE CDKN1B ENPP4 CAV1 TALDO1 UBE3B IL22RA1
